Organism: Homo sapiens
Source: Enrichr library RummaGEO DrugPerturbations 2025
Set type: genes differentially expressed after treatment with a drug or compound
Resource: https://rummageo.com/

Up-regulated or higher (251):
ABHD13 ABHD16A ACSL4 ACSS3 ADM AFTPH AGFG1 ALCAM ALPK3 ANKRD22 ANTXR2 ARL8B ASAH1 ATG3 ATP13A3 ATP6V0E1 B2M B3GNT2 B4GALT4 BAZ1A C1orf162 C8orf44-SGK3 C9orf72 CAMKK2 CAPZA2
CARD6 CC2D2B CCDC17 CCNL1 CD163 CD164 CD59 CDC50A CENPU CEP97 CFLAR CHIC2 CHMP2B CHUK CLEC4E CMTM6 CPEB3 CTBS DAAM2 DCP2 DDX3Y DNAH17 DNAJC13 DPYD DRAM1
DYRK1A EDEM3 ELF2 ELMO2 ERI1 ERLIN1 ETS2 FABP4 FAM76B FAR1 FAR2 FBXL3 FBXL5 FBXO30 FCER1G FCGR1A FKBP15 FKBP5 FNIP1 FOXN2 GADD45B GALNT15 GARIN1B GAS7 GCNA
GK GNB4 GRB10 HBP1 HDAC4 HEBP2 HECA HIPK1 HIPK3 HOMER2 HSPE1-MOB4 HYCC2 IFNAR1 IFNGR1 IL18R1 IL1R1 IL1R2 INTS8 IRAK3 ITPKC ITPRID2 JAG1 JAK2 KANSL1L KCNE1
KCNMA1 KIF24 KIF4B KLF9 KLHL24 KLHL8 KPNA4 LAMC1 LAMTOR3 LAPTM4A MACIR MAN1A1 MAP3K2 MAPK14 MARCHF5 MARCHF7 MCTP1 MDM2 MERTK MFSD1 MOCS1 MTMR6 MYD88 NAIP NETO2
NFE2L2 NMI NOTCH2NLB NOXRED1 NT5C3A NTSR1 NUDT16 NUDT19 NUP58 OLAH OMG OOSP1 PAG1 PDGFRL PHF21A PLSCR1 POMP PPARG PRCP PRKAG1 PRPF40A PRSS58 PSTPIP2 PTAR1 PTBP2
PTGFR RAB10 RAB13 RAB1A RAB21 RALGAPA2 RB1 RB1CC1 RBM47 RBMS1 RFX2 RHOT1 RIC1 RIPOR2 RNF13 RPL17-C18orf32 RTN4 SAMD8 SAMTOR SAPCD2 SCYL2 SDCCAG8 SELENOT SERINC2 SF3B1
SFT2D1 SGMS2 SH2D4A SH3GLB1 SIRPA SKIL SLC1A3 SLC22A15 SLC22A4 SLC31A2 SLC35F5 SLC36A1 SLC36A4 SLC38A1 SLC38A2 SLC40A1 SLC44A1 SLC8A1 SLCO4A1 SMARCD3 SNX13 SOCS3 SORT1 SP100 SPAST
SPOPL SPTLC2 SQOR STK17A STK24 STX7 SYNGAP1 TAAR1 TAF1D TBC1D23 TBC1D8 TBK1 TIFA TIMP4 TLR1 TLR2 TLR4 TLR5 TLR8 TMEM165 TMEM167A TMEM33 TNFSF10 TNFSF13B TNPO1
TOR1AIP2 TPST1 TRIM22 TRIM25 TSPAN14 TUT7 TXNDC9 UBE2C UBE2D1 UBE2W UBR3 UBXN7 USP15 VCPIP1 VMP1 VRK2 WASHC4 XRN1 ZBED6 ZBTB16 ZDHHC17 ZFAND5 ZFTA ZNF148 ZNF267
ZNF438

Down-regulated or lower (213):
C3orf18, RHOH, ARHGEF9, CARNS1, PMEL, PTPDC1, SIN3B, SPTAN1, HTR6, TMEM120B, CD6, ABLIM2, ZFPM1, KIAA1671, C13orf46, PRLR, ADAM23, SEMA4G, TRMT2B, SEMA4C, HMOX2, MDN1, PPIH, HSD17B4, C15orf62,
LRRN3, FCER1A, SMYD4, ZC3H12D, SLC25A45, RASAL3, XCL1, DNAAF3, DSEL, GOLGA7B, TEF, RIMBP3, TIRAP, MPP3, LENG8, ATP10A, ACOT4, ROBO3, TTC12, TSEN54, DCT, SMIM10L2B, TRABD2A, APBA2, SEMA3A,
TLE2, SCARA5, KRTAP5-1, UBASH3A, WNT7A, TBC1D4, PLXDC1, HAUS5, ACTN3, DET1, PCNX2, NUMA1, CACNA2D3, GCNT4, CD8B, NPIPB3, VMA22, CUL9, TTC39B, CDC50B, CROCC2, SGCD, KLHL3, ZBED2, SEPTIN8,
TTC16, KLHL22, TCF7, SUSD4, AKR7A3, TSPAN32, LMF1, P2RY10, RASGRF2, SEZ6L, BDH1, PLXNA3, RNF157, ITK, NELL2, XNDC1N, ACOT2, RNF212B, TTC22, FLYWCH1, PLA2G7, SEPTIN6, EPHA4, EEIG1, GNLY,
PRKCQ, COL26A1, ECHDC2, CCDC141, IGFBP3, HBG2, LRATD2, SPNS1, SHPK, SLFN12L, TMEM204, MARCHF9, CFAP298-TCP10L, LEF1, CD5, EXD2, OFD1, DGKA, SIDT1, ZFYVE28, CROCC, BRF1, ADAMTS14, LMBR1, ITGB7,
TRAF1, EBF4, CHST12, ZBTB46, SEMA4F, KCNC4, PLEKHB1, GARRE1, ABLIM1, SPEF2, BCR, SLAMF1, NMT2, CHMP6, SFI1, EPHX2, BCL9, PYROXD2, CEP250, KLHL31, PATJ, PRRC2B, IFT38, PCBP4, GSDMB,
KDM4E, SPATC1L, TMEM190, EDC3, PHEX, HIVEP3, EXOSC6, LTBP3, NPTXR, AIRE, SOX8, SLC35F3, EPHA2, SCML4, ACKR3, WDR54, TNFRSF25, NR3C2, ACSF3, IGFALS, TGFBI, ENTREP2, OLFM1, NRG1, PERCC1,
PRXL2B, IL11RA, TAFA1, COQ4, HPCAL4, NTN4, ADAMTS10, ZNF589, SBK1, THEM4, LTBP4, CCL4L2, CD40LG, TESPA1, GPR150, BCL11B, DHRS3, RORC, MYBL1, ZNF365, NRCAM, WDR64, CCDC183, CUX2, GLB1L2,
ACVR2B, CCDC88C, ZNF875, GPR183, PPP1R9B, SARDH, TSPEAR, CLDN20, ZDHHC11B, MRGPRD, CHD3, PPARD, POMGNT1

Set: GSE196117 6 V 11 CLARITHROMYCIN HUMAN
Study: GSE196117
